Organism: Homo sapiens
Source: Enrichr library RNAseq Automatic GEO Signatures Human
Set type: genes differentially expressed between conditions of a GEO RNA-seq study

Up-regulated or higher (250):
ABCE1, AC006987.6, ACACA, ADPGK, ADSS2, AKAP1, AMER1, ANKRD27, APOO, ARIH2OS, ARPC3P1, ATCAY, ATR, BCS1L, BMS1P4, BTK, BTLA, C17orf75, C1orf35, C1QBP, C5orf63, C6orf132, CARNMT1, CASP8AP2, CCDC51,
CCDC85B, CCDC93, CCR1, CCT6A2P, CD46, CD53, CEBPZ, CENPV, CHCHD4, CLN6, COA1, COA7, CSNK2A1, CTD-2545M3.6, CTPS1, CXCL12, DCAF13, DDI2, DDN, DDX18, DDX21, DDX31, DDX51, DDX55, DGKB,
DHODH, DHX33, DIPK1B, DKC1, DNA2, DNAJC2, DTWD1, DUS4L, DUSP11, EEF2KMT, EGR3, EIF1AXP1, EIF5, EMC1, EPHB4, EPRS1, ESF1, EXO1, EXOSC2, FABP5, FAM217B, FAM86C2P, FAM86DP, FBXW10, FIGNL1,
FUBP1, FUS, FXN, GART, GEMIN5, GEN1, GMPS, GNL2, GNL3, GPAM, GSAP, GTF2F2, GTF2H3, GTPBP10, GTPBP3, GTPBP4, GUF1, HADH, HILPDA, HK2, HNRNPA1P70, HNRNPAB, HNRNPU, HSPD1, IARS1,
ICE2, IPO11, IRAG2, JADE1, KCNIP4, KICS2, KIF9, KNOP1, LAS1L, LIAS, LONRF1, LSMEM2, MAGOHB, MARF1, MAT2A, MCM6, METTL5, MPHOSPH10, MRM1, MRPL3, MRPS25, MRPS30, MSH2, MSH5-SAPCD1, MTERF3,
MTHFD1L, MTIF2, MTR, MTREX, MTX3, MYC, NAA25, NAA50, NADK2, NASP, NKRF, NOC3L, NOCT, NOL11, NOL8, NOLC1, NOP56, NOP58, NR1I2, NRROS, NSUN6, NT5DC3, NUCLEOLIN, NUP160, NUTM1,
ODC1, OGT, OTUD4, OTUD6B, PACRGL, PAICS, PAQR3, PATE2, PDSS1, PEG10, PGAP2, PLEK, PMS1, PMS2, POLD3, POLR1B, POLR3G, PPAT, PPL, PRELID3A, PREPL, PRMT3, PRMT5, PRPF4, PRPF40A,
PRPS1, PRR3, PTCD2, PTPN2, PTPN22, PUM3, PUS7, PYCR2, QTRT2, RANBP1, RBBP8, RBM25, RBM28, RFT1, RIOX2, RLIG1, RNF145, RP11-111M22.2, RP11-434D12.1, RPL7L1, RPRD1A, RPS12P20, RRP9, RUVBL1, RXYLT1,
SDE2, SELENOI, SELL, SFXN4, SINHCAF, SKP2, SLC16A6, SLC25A15, SLC25A32, SLC29A1, SLC9B2, SMYD5, SNX5, SPNS2, SPRYD7, SRSF7, SSX2IP, SUPV3L1, TAF1D, TCERG1, TDG, TDRD3, TFAP4, TFB2M, THADA,
THOC1, TLR6, TMEM8B, TNPO2, TOMM70, TRAP1, TRMT6, TSR1, TTC5, TXLNG, U2SURP, UBE2G2, UBP1, UMPS, UTP4, WDHD1, WDR12, WDR3, WDR36, WDR75, XPO1, XPO4, ZFP62, ZNF146, ZNG1C

Down-regulated or lower (250):
NCOA3, MAPKAP1, CHKA, TRAPPC10, CTXND1, ARL3, CRTC2, CYB561A3, SERTAD1, P2RY8, FAH, RAB38, BABAM1, TUT7, GMEB2, MSANTD1, LMNA, EMX1, IRF5, TRAF4, SLC38A12, CARHSP1, ATP1B2, ATP2C1, ZZEF1,
ORAI2, JUN, LEKR1, MYOF, WHAMM, PPP4C, PLIN3, KLF13, RNASEK, TMC6, ADGRG5, TLN1, MYO9B, EHD4, STX5, MOB3A, SEPHS2, ZNF775, FBXW5, ADO, ARHGAP10, AKNA, INPP5K, GPR15, SSH1,
CFLAR, CLDND1, PGPEP1, PA2G4P4, SLC35H1, PI4KB, MARCHF6, QSOX2, TIPARP, IL2RA, JMJD6, SLC10A3, CAMLG, TJP2, PPP1R15A, RALB, GRK4, ATP6V0D1, CPAMD8, PCM1, ANGPTL6, GRN, VAV2, DEGS1, MAFG,
GPANK1, SLC61A1, CYP1B1, TCAF2, RUNX3, GPSM3, IER3, RARRES2, TPRG1, ASB2, ANKRD13C, ATG9A, VPS18, PTPRCAP, CHMP4B, RP11-465B22.3, STX11, SRC, SUSD6, GSK3A, RPL38P4, IGF1, IL40, ITGB7, HES2,
ACADM, CYTH1, AHRR, SYNGR2, ARHGAP45, TRAF3, ALKBH5, PLEKHM1, STK10, MADD, DENND6B, STK32C, F2RL3, CDIPT, SEPTIN9, SHF, DOK6, CHLSN, RGS20, ADAM8, ABCA5, YIPF3, MTERF4, ILRUN, NDE1,
HECTD3, WBP1L, LIPH, PPP1R16B, LAPTM5, CENPBD2P, SUPT5H, ZNF318, NIM1K, HEXIM1, ZBED1, ITGA1, TMEM115, INPP4A, RP11-480N24.4, ATP6V1F, CEP19, SLC1A4, ADGRG1, AMZ1, MAP2K2, LPXN, S1PR2, SMIM3, CTD-2228K2.1,
HTT, SIPA1L3, RBM23, RGS14, EXOC3, SMAD3, ZFP36L1, LRRC41, RILPL2, DHRSX, LYSMD4, BCL3, RGSL1, ARID1A, MIER2, NAA60, EPS15L1, MOAP1, PCIF1, DLG1, IKBKB, MED12, RP4-682C21.2, ARMC9, THOC6,
ANXA6, ERLIN2, TSPAN33, OPA3, EGR2, CRB2, CABLES1, ZNF212, ABCA10, PDLIM1, CPOX, AP5B1, MYO1G, GADD45B, CAPN1, DNAJB12, BCOR, FAM197Y3, AICDA, PSD4, RDX, RAB1B, RGL1, CREM, S1PR1,
TPRA1, LCK, ECSIT, STK4, AIFM1, SNRPGP4, MON1B, IGDCC4, RARG, KHNYN, MIDEAS, LYPD6B, RARA, TAB1, CIZ1, HDLBP, E2F7, NUBP1, CCM2, PRDM2, UGCG, SLC9A3, SMG6, ARAF, DGKI,
MSL3, HIC1, ATXN10, IL2RB, MARCKSL1P2, SLCO4A1, MYL12BP2, BMF, GPRC5C, DAPK1, LPIN1, PRX, ZFP91, PPP1CA, PREX1, GPR68, GRIK4, USP7, DUSP4, ZNF581, OTUB1, ABR, C6orf47, TGM5, PTEN

Gene set: Lymphoblastoid Ahr Ligand Treatments GSE116637 1
Study: GSE116637
